Organism: Mus musculus (genes given as human orthologs)
Source: Harmonizome dataset RummaGEO Gene Perturbation Signatures
Set type: gene perturbation
Association: gene-gene perturbation associations by differential expression of genes across RNA-seq samples from NCBI GEO
Measurement: gene expression by RNA-seq

Increased expression (448):
PCNA, SHISA3, SLC1A1, RFC5, PMF1, PFKFB2, DCBLD2, AURKB, ZCWPW1, MCM4, IL5, KLHDC1, DZIP1, LRRC23, AQP4, RTKN2, FN1, GZMH, CRTAM, SORL1, TGFBI, CD5L, ARMCX1, TPPP, RAD51,
TRAT1, PAK1IP1, CTSS, SLC39A8, CCNE2, TACC3, SLC12A2, C3orf70, PER2, CYRIA, PDLIM5, EEIG1, SEPTIN8, CLU, CENPN, NDC80, FANCD2, TRIM59, ROGDI, CCDC148, SLC16A10, TUB, MEX3B, P2RX5, MCM10,
TMEM245, PENK, SFI1, ENPP5, CLTB, C1orf162, PRKAR2B, WNK2, CD74, TACR2, PSD3, GMNN, SYNPO2, CLGN, SPTBN2, JUP, KNTC1, OIP5, HMCN1, ST8SIA6, ALOX5AP, CDKN2B, CAMK2D, PLXNC1, CYFIP1,
XRCC2, ME2, RRM2, CA8, KCNC3, PYGO1, RTP3, PTK7, NR4A3, GPC5, RASSF8, RSAD2, ITGB8, KCNB1, MEGF9, MAD2L1, HOXB4, CMPK2, HMGN2, LMO7, DOCK4, ECT2, PHF19, BARD1, MGAT4A,
NPR2, MCAM, NRIP3, GCNT1, SIK2, JPT2, THNSL1, ALOX12, IFT122, ARHGAP5, DGKK, OSTN, ORM1, UHRF1, RXRA, DSCC1, ZC3H12C, GPR161, PLAGL1, IFNB1, TTLL1, EXO1, MCM8, SKA3, ZKSCAN7,
PRKCA, AREG, CKMT1B, SGMS2, ARHGAP20, WNT3, NHSL2, USP11, SLC45A1, SCN3B, FST, IMPACT, ORC1, SPIDR, ARMCX6, ARHGAP29, LDHB, VCAM1, PPP1R3C, TMEM260, COL5A2, NSL1, TLN2, PRRG1, SNTB1,
ALPK1, CNTNAP1, CARMIL1, HASPIN, STARD4, HAP1, MCM3, RTL5, FIGNL1, FGFR1, FRY, GEN1, RBFOX2, SERPINI1, CCN3, FZD5, WDR47, CLSTN2, CACNB4, ATP1B2, CD86, SLAIN1, DDX11, ASF1B, SPTB,
DCK, CH25H, SPC24, CDKL5, TTK, KANK1, HLF, CHGA, EDN1, MAP1A, POLE, XYLT1, ACOD1, KITLG, XAF1, CA2, TBC1D24, STYK1, DEPDC1B, ALOX5, RNF227, IRF7, OLFML2A, DHFR, CYGB,
ARL6IP1, EME1, XKR5, BAIAP2, ZNF512B, LAMP3, EAF2, AMIGO2, TNFSF18, C2orf80, LIG1, HMGB2, SIX1, RRM1, BGN, ACTG2, PIP4K2A, TNFAIP8, GPRC5C, HAUS5, KLF6, VANGL2, PTGER3, EEPD1, USP22,
KIF7, ABCC5, ARHGAP19, PROS1, JAML, CADM1, CABLES1, MYH7, TXLNB, AP3M2, CENPK, DNM3, TNFSF15, DYRK4, FAM222A, GPR34, COCH, DTL, RNF150, POU2AF1, TOB1, LPAR4, ASAP3, PCP4, OLR1,
FRYL, SMPD3, PPL, SDC3, INA, HS3ST1, CNDP1, ZWILCH, CD40, HERC6, EMP1, TMTC4, EML6, GSTT4, IGSF9, HSD17B11, FHIP1A, IGSF9B, DPF1, ABCA5, AIRE, MACIR, PTGS2, PLEKHH1, PARM1,
PRIM1, TDRD7, ATP1B1, SERPINE1, MX1, SFXN4, RTP4, CDC6, REEP1, C5, OXCT1, OGT, OSBPL3, SLC27A6, AUNIP, KLF2, LBP, CENPI, LRR1, ARSB, GPRASP2, RNF213, SYP, RAD54L, KCNJ15,
ISG20, POU3F1, PGAP1, CCNYL1, STK32A, SPAG5, GAS2L3, CHEK1, SGK3, CHRND, IL18R1, TNFSF8, PPM1E, SLAMF9, LRRN3, FERMT2, IFT172, MAP2, MTFR2, PACSIN1, DMXL2, IL33, DDX43, EXOC4, FAP,
SPP1, SLC9A9, TSGA10, DIAPH3, LACC1, DHX58, FRRS1L, MELK, STAT1, CD160, TLCD5, SRSF12, SORT1, DHCR24, KIAA0513, NRXN2, FBLN5, TRAM2, IL33R, RTEL1, EFCAB3, STOM, BIRC5, NETO2, AHR,
MTR, EFNB2, BCAR1, IL10, TRIP13, RGL1, SIX3, CALD1, ASAH1, DACT3, CENPS, NPR3, PGF, RAD51B, RENBP, ZNF367, PLA2G4A, ELOVL7, MCTP1, EMP2, ADAMTS20, IL9, FNDC11, RBL1, DHRS9,
PNOC, SERPINC1, ARHGEF17, RNF32, MAPRE2, TUBGCP2, IFIH1, FANCB, CP, CPA3, GPR155, SLC7A8, TAL2, IGF2BP1, THRB, CACHD1, IPO9, SLF1, FAM120C, KYNU, PLK4, PCLAF, ASAH2, STMN1, RAD54B,
CDC45, GLUL, WASF1, ALDH5A1, ESYT2, OTX1, RBP2, BEND5, WNT10A, PALM2AKAP2, CHRNB3, C12orf75, TRERF1, CDC25C, CNNM4, IL18RAP, IL1RN, EPHA2, MREG, FAM167A, BUB1, FGF2, HDAC6, CYB5R2, TNC,
ELAVL3, FERMT1, LONRF3, ENTPD5, TLR7, ABCG2, FOXM1, TNR, TYMS, FFAR4, MADCAM1, THBS3, RET, CTNND1, NDC1, ZPBP, HIP1R, ZFHX3, NCAPG2, TRAIP, HMGN1, ATP8A1, SHB

Decreased expression (216):
ABCA1, ABCB9, ACE, ACLY, ACSBG1, ACSL6, ADH1C, ADH7, ALDOC, AMH, ANKRD13B, APAF1, ASB2, ATG9B, ATP6V0D2, BAG2, BEND4, BMP2, C1S, C4orf50, C9orf50, CBLB, CBS, CCDC117, CCDC28A,
CCDC40, CCDC63, CCNG2, CCR7, CD101, CD24, CD27, CD28, CD84, CDH23, CEP97, CFAP144, CHD7, CHMP1B, CHRNA2, CILP2, CIROP, CMYA5, COX4I2, CSF2, CST7, CTLA4, CTSZ, CYTH4, CYTIP,
DAP, DENND11, DNAH12, DNTT, DOCK5, DOCK7, DYRK2, DYRK3, DYSF, ECM1, EGLN3, EIF4E3, ELAVL4, ELOVL6, ENTHD1, ERICH2, ESPN, EVL, FAM114A1, FAM171A1, FAM32A, FBN2, FBXO32, FMNL1, FNDC3B,
GAD1, GALC, GALNT14, GALNT3, GALNT9, GALR1, GAPDH, GIPR, GJA3, GMFG, GPR171, GPR174, GPR18, GPR65, GPR68, GRAMD2B, GREB1, GUCA1A, H1-0, HAO1, HBP1, HMGA1, HOXD1, IFNGR2, IL10RA,
IL12RB2, IL15RA, IL17A, IL17F, IL1A, IL23R, IL3, INHA, ITGA3, ITGA7, ITGA9, ITPRIPL2, IYD, IZUMO1R, KCNF1, KCNK7, KHDC4, KLHL24, LAD1, LCP1, LGALS3, LGALSL, LIF, LPAR1, LPAR6,
LTB4R, LUM, LY75, MAF, MAP2K6, MARCHF8, MARCHF9, MATK, MCOLN2, MGARP, MMD, MPP2, MRPL9, MTUS1, MYO1F, NLRP3, NPHP3, OBSL1, ODAPH, OGA, P4HA2, PAMR1, PDE3B, PDE4D, PDGFRA,
PEG10, PI4K2B, PKM, PLAUR, PLIN2, PLPP2, PPP1R14C, PRKCH, PROCR, PROSER2, PTGES, PTPN5, PTPRF, PYGL, QRICH2, RAMP3, RAP1B, RGS16, RUNX2, SATB1, SCARB1, SCNN1A, SDCBP2, SEC23A, SELE,
SEMA4G, SERF1B, SERPINF1, SGCE, SLA, SLC30A2, SLC6A6, SMO, SMOX, SMTN, SRGAP1, SRGAP3, STAC2, STARD8, STAT4, SYT17, SYTL3, TATDN2, TG, TGM2, THEMIS, TIGIT, TIMP1, TIRAP, TMEM45A,
TMSB10, TMTC2, TNFRSF9, TPBG, TRIP10, TUBB6, TXNIP, TXNRD3, UBALD2, UBASH3A, UPP1, VAX2, WIPI1, XKRX, ZNF296, ZYX

Set: GSE192663_1_v_2_acly_mouse
wt th17 genetic background c57bl/6 wild type cd4+ cells vs acly ko th17 genetic background fl/fl cd4 cre cd4+ cells (RummaGEO, )
Study: GSE192663
Link: https://rummageo.com/term-search?q=GSE192663
